Gene list: BRD-A41692738_TGX-221_MDAMB231_3_h_0.04_um
Species: Homo sapiens
Database: Harmonizome dataset LINCS L1000 CMAP Signatures of Differentially Expressed Genes for Small Molecules
Set type: small molecule perturbation
Association: gene-small molecule associations by differential expression of gene following small molecule perturbation
Measurement: gene expression by L1000 assay

Increased expression (28):
- ADD3 (adducin 3)
- ANKRD10 (ankyrin repeat domain 10)
- ATMIN (ATM interactor)
- ATP1B1 (ATPase Na+/K+ transporting subunit beta 1)
- CBLB (Cbl proto-oncogene B)
- CCNG2 (cyclin G2)
- CDH11 (cadherin 11)
- CDKN1B (cyclin dependent kinase inhibitor 1B)
- CEMIP (cell migration inducing hyaluronidase 1)
- CLU (clusterin)
- CSRP2 (cysteine and glycine rich protein 2)
- DAB2 (DAB adaptor protein 2)
- DAPK1 (death associated protein kinase 1)
- DNAJB9 (DnaJ heat shock protein family (Hsp40) member B9)
- DSP (desmoplakin)
- KRCC1 (lysine rich coiled-coil 1)
- MTUS1 (microtubule associated scaffold protein 1)
- MXI1 (MAX interactor 1, dimerization protein)
- NFKBIA (NFKB inhibitor alpha)
- PRAME (PRAME nuclear receptor transcriptional regulator)
- RGS5 (regulator of G protein signaling 5)
- RPS4Y1 (ribosomal protein S4 Y-linked 1)
- SLC39A14 (solute carrier family 39 member 14)
- TCAF1 (TRPM8 channel associated factor 1)
- TCF4 (transcription factor 4)
- TRAPPC6A (trafficking protein particle complex subunit 6A)
- UGDH (UDP-glucose 6-dehydrogenase)
- ZC3HAV1 (zinc finger CCCH-type containing, antiviral 1)

Decreased expression (57):
ADGRL2, ADORA2B, ADRB2, ALCAM, ALDH1A3, AP2B1, AREG, BEX1, CCL20, CCN2, CCND1, CDC25A, COL3A1, CXCL8, DUSP4, DUSP5, DUSP6, EGR1, EGR2, ELK3, ENC1, EREG, FJX1, FN1, FOSL1,
G0S2, GPRC5A, HBEGF, HDAC9, HMGA2, HOPX, IER3, KLF6, MAPKAPK3, MCL1, MYBL1, MYC, NOTCH2, PHLDA1, PHLDA2, PLAUR, PTPN12, PTPRN2, RRS1, SLC16A3, SLC25A24, SOX11, SPRY2, STEAP1, STX1A,
TFF1, TLR4, TM4SF1, TUBB2A, VCAN, VCL, XIST
